# HDAC10

Organism: Homo sapiens
Source: Harmonizome dataset LINCS L1000 CMAP CRISPR Knockout Consensus Signatures
Set type: gene perturbation
Association: gene-gene associations by differential expression of gene A following perturbation of gene B
Measurement: gene expression by L1000 assay

histone deacetylase 10. The protein encoded by this gene belongs to the histone deacetylase family, members of which deacetylate lysine residues on the N-terminal part of the core histones. Histone deacetylation modulates chromatin structure, and plays an important role in transcriptional regulation, cell cycle progression, and developmental events. Alternatively spliced transcript variants encoding different isoforms have been found for this gene. [provided by RefSeq, Aug 2011] (NCBI Entrez Gene Database, 83933)

Increased expression (249):
CSTA, SFRP1, IMPA2, PLOD2, HOXC6, SLC6A8, CDC20, TMEM45A, PKM, IGFBP5, AK4, CXCL9, TFPI, PGAM1, CXCL13, ATP6V1D, S100A8, FAM13A, SH3BGRL, SERPINE2, SLC3A1, ADM, NMU, COPS7A, CLCA2,
ENO2, PITX1, CPVL, MYBL1, DNM1L, PRKCB, SELENOP, TOX3, MS4A1, KMO, MAGEA3, TMT1A, CFD, SERPINF1, ZNF395, GZMK, FGFR3, DSE, F13A1, KRT17, LGALS2, PRC1, GUCY2C, LYZ, VCAM1,
EIF2S3, NRGN, FXYD2, CITED2, FADS1, GPI, SAP30, TSPAN4, PRKACB, TPI1, CCL19, TIMM9, S100A2, CXCL12, S100A9, FBL, KRT6A, GRB14, GSTA1, TFF1, LOXL1, CRYL1, HILPDA, RARRES1, PTTG1,
FAM162A, MPHOSPH8, BPHL, RGS13, BIRC5, KYNU, CNIH1, AP2M1, SSX2IP, KRT13, EMP3, CDCA4, TMEM158, MDFIC, CENPU, MIPEP, SPRR1B, HDDC2, RAPSN, AKR7A2, SINHCAF, ELOVL6, AMD1, NETO2, PRPS2,
SNCA, IGSF6, SLC25A1, NDN, NUSAP1, CD27, F5, CHKB, SLC37A4, SLC6A15, DCXR, LITAF, PPP1R1A, KIF20A, CCL18, NPL, CA2, FGL2, TNFAIP8, TXNIP, RACGAP1, COCH, S100A7, NEK2, IDH2,
CRYBG1, CREBL2, SREBF1, LOX, BICC1, NTS, RAB38, CHN2, KRT6B, EIF4B, LOXL2, GALNT11, CCL5, NUCKS1, SNX10, CCDC198, EIF5A, SDC2, OPN3, PTGER3, RHCG, BLNK, PPP1R3C, SOCS1, SKIC8,
BAD, MMP9, IRF8, ENO1, ALDOA, SPATS2, ITGB3BP, DIPK1A, WNT5A, APOBEC3B, KRT10, AKR1A1, COXFA4L2, ATP8B4, ST6GALNAC2, HS2ST1, HNRNPL, NPTX2, CCDC92, RNASE2, SERPINB5, KCNJ15, IKBKE, SLC31A2, P4HA1,
PLEK, SLC25A11, NHS, UAP1, DCT, SLCO4C1, HMMR, TLCD3A, H2AZ1, NUDT1, ACTN1, SULT1C2, MMP7, EFCAB11, TBL1XR1, CFP, PLAGL1, CDKN3, LXN, BCL11A, ERI2, PHB2, NT5DC2, BNIP3, CTSH,
PPP2R3C, HDHD5, STATH, VCAN, LSM2, SEMA4A, HCK, PLXNC1, SEC23A, ASPH, COTL1, MRPL57, RANBP1, IL18, TMX1, EFNB3, RWDD1, SECTM1, HSD11B1, ENPP2, CDK19, THOC7, ACSL1, SPINK5, DHTKD1,
PEX11A, GMDS, P4HB, DIO2, EIF2D, GALNT14, THY1, SPART, P3H2, PSCA, FASN, PHTF2, RSRC1, IL7R, IL7, MCUB, CUL4B, TFEC, INSIG1, NR2F2, GAS1, LSM5, CHSY1, APOBEC3G

Decreased expression (250):
CHAC1, SFRP4, ISG15, IFI27, CCN2, CPB1, LCN2, ATF3, GATA3, AZGP1, MX1, SCGB2A1, ARID4A, SCG5, NFATC3, CXCL8, CYP4B1, ESR1, CHI3L1, SPRY1, TM4SF1, ZNF423, ID3, TCTA, TCIM,
CLIC5, ELN, ACKR3, HBEGF, ALOX5AP, EGR2, MYO1B, NOTCH1, PSAT1, CHD7, ASS1, ID1, DOCK9, SOX17, THBS4, EPB41L4B, ASNS, MECOM, XIC, SCUBE2, LYPD1, G0S2, ADIRF, CXCL2, LRRN3,
NRCAM, IFI44, CLDN3, MAMLD1, PTPRN2, ARHGDIB, COL14A1, IFIT1, CX3CR1, STC2, BMP2, TSPAN7, HSPA5, SCGB1D2, ATP1A2, MFAP2, IFI44L, FABP4, IFI6, CNTN1, DYNLL1, KLK11, PTN, ABLIM1, SPRY2,
NTRK2, LAMP5, EGR1, BHLHE41, METRN, CASP10, HEY1, ANOS1, TOX, HSPA1A, EMP1, PLEKHM1, RBMS1, SLC7A11, INHBA, CTH, RGS5, CCNA2, BCAT1, FAM107A, ICAM2, PRKCH, ZEB1, AMOTL2, FCGBP,
CFI, MTUS1, MYOF, PTGER4, PLLP, NECTIN3, CYP1A1, NAT1, PARP12, MLPH, GPM6B, AUTS2, SYNM, CFB, LRRC32, PGGHG, ANXA3, JAM2, AK1, CD93, ERG, MXRA5, GPER1, CACNA2D2, LGR5,
NDRG4, TEK, FBXO2, NES, SULF1, ADGRL2, PPP1R13B, ABAT, MGP, AGT, ADGRF5, NAV2, ASCL1, PMP2, SMAD7, BGN, KLK10, SIK1, ITPRID2, TMOD1, FEZ1, ID4, COL9A2, RPS6KA2, SLC12A7,
HOXD1, TP53I3, LRRC15, SERTAD2, ZFAND5, VTCN1, MDK, SQSTM1, GEM, CLU, SPON1, NR4A1, MRPS16, CD320, CEMIP, MATN2, CXADR, ZFP36L2, NOLC1, LAMP3, MRPS30, LCP1, ALAS1, IL13RA2, COMP,
ADO, DKK1, DACH1, KIF13B, ACSL5, CSRP2, PTPRE, RGS16, TSPAN3, CHI3L2, APOLD1, BST2, FRZB, SERPINA5, KIF21B, RSAD2, CD55, SYBU, MARCHF6, PELI1, ATP9A, TSPAN13, GIMAP6, DOK5, IFRD1,
SPINK1, VWF, DDX60, RND3, ANXA1, MMP2, SRPRA, MMP3, SOX9, CXCL1, LAPTM4B, HSPG2, GALNT6, ASPN, OAS2, CDK5RAP3, UBAP2, COL16A1, RHBDF1, HSPB8, RHOB, CHST2, DNAJC12, IL32, RPS6KA3,
RAPGEF5, IFIT3, LEF1, REC8, ABCG2, PODXL, POSTN, WARS1, DDIT3, STXBP6, DYNC1LI2, OAS1, CLDN5, LMAN1, SLC18A1, NRG1, IL33R, SAMD9, IFIH1, CDH5, NARS1, IRF9, EPAS1, GMFG, RGS3

Link: https://ncbi.nlm.nih.gov/gene/83933
